STAT6 KO MOUSE GSE25088 CREEDSID GENE 1160
Mus musculus, Enrichr library TF Perturbations Followed by Expression

Study: GSE25088
Set type: genes differentially expressed after knockdown, knockout, mutation or overexpression of the named gene
Resource: http://www.ncbi.nlm.nih.gov/geo/

Up-regulated or higher (213):
Aard, Acbd7, Acsf2, Adrb2, Ager, Alpk2, Ap1m2, Apela, Apobec2, Arhgef16, Armcx6, Asb10, Asic2, Asic3, Tat, Azgp1, Bdkrb2, Bpifa3, Brinp2, Btnl10, Btnl2, C9, Calcoco2, Cav3, Ccin,
CCT8L1P, Cd163, Cd4, Cdhr3, Cga, Chrna1, Chst3, Cilp2, Clic3, Cox7b2, Cpa1, Csf3, CSN1S2BP, Cst8, Gip, Ctnna2, Ctrb1, Cyp26a1, Cyp4x1, Dact1, Dcst2, Dennd2b, Dmgdh, Dmrt1, Dnajc5g,
Dnase1, Dok5, Dqx1, Dusp18, Dzank1, Efcc1, Enkur, Ephb6, Fam162b, Fam171a2, Fbxo43, Fezf2, Fgf20, Flvcr2, Fndc5, Foxd3, Foxp4, Frem2, Frmpd1, Fshb, Fut1, Gabrb1, Gas2l2, Gbp4, Gdf5,
Gdpd2, Gjb5, Gli2, Glod5, Gpr17, Gprin2, Grhl3, Gsx1, Gsx2, Guca2b, Hapln4, Hes2, Hes7, Hoxb7, Hpgd, Il22, Kcnk2, Kcns1, Kel, Klhl33, Klhl35, Klk12, Krt1, Krt19, Krt33b,
Krt7, Krtap2-4, Krtap4-6, Krtap8-1, Large1, Lcn12, Nrl, Lhx1, Lman1l, Lpo, Lrp3, Lrrc4b, Lrrc52, Lyg2, Lypd8, Mepe, Metap1d, Mme, Mmp7, Mst1r, Mycbpap, Mycn, Myf6, Mylk4, Myot,
Nat8, Ndp, Nme8, Nmrk2, Nova1, Npffr2, Npy2r, Nrarp, Oc90, Olfml2a, Olig1, Olig3, Paqr6, Pcdh1, Pcdh8, Pcdhb1, Pcdhb9, Pcsk6, Pcyt1b, Pkhd1, Podxl, Ppp1r17, Ppp1r1b, Prima1, Prrg2,
Prss54, Prss56, Pts, Pttg1, Rab17, Rab3b, Rad50, Rapsn, Rassf6, Rbakdn, Rgs9bp, Sall3, Sapcd1, Sec11a, Sfn, Six5, Slc13a2, Slc26a4, Slc4a5, Slc51b, Sncg, Sox14, Spata33, Spem1, Spmap2,
Sprn, Sstr1, St6galnac2, Sult1c2, Syt2, Tagln3, Tas1r3, Tff3, Tg, Tgm5, Tgm6, Tigd3, Tktl2, Tmco5b, Tmem190, Tmem212, Tmem247, Tmprss11a, Tmprss13, Tnfrsf17, Tns2, Tox2, Tspyl5, Tssk2, Ttll9,
Tubg2, Ubqlnl, Uchl1, Ucn, Unc5d, Usp26, Usp29, Uts2r, Vsig4, Vwa2, Wt1, Zfp30, Zic4

Down-regulated or lower (145):
Ackr3 Actr3b Acy1 Adm2 Adtrp Aebp1 Aldh1a2 Apol6 Arg1 Atp10d Atp1a4 Bgn Bmp1 C6 Cacna1s Capn11 Cavin3 Ccdc14 Ccl17 Ccl22 Ccl24 Ccl5 Ccn1 Ccn2 Ccr7
Cd248 Cdh11 Clmp Cnn3 Col1a1 Col1a2 Col3a1 Col5a2 Col6a1 Colgalt2 Crlf1 Ctse Cxcl5 Cyp1b1 Cys1 Dcn Dkk2 Dpt Epn3 Ereg Fam171a1 Fam20a Fat1 Fbln2 Fbn1
Fgf22 Fgf7 Fkbp10 Fscn1 Fstl1 Gdf3 Ghrl Gpr153 Grem1 Grin2c Hmx3 Ifna2 Ighg1 Ighm Iglc2 Il17b Il33 Il5ra Ildr1 Jchain Klhl30 Klhl41 Krtap21-1 Krtap3-1 Lhfpl6
Tbx1 Lox Loxl1 Lta Ltbp2 Lzts3 Mcam Mgat5b Mgp Mlxipl Mrc2 Mucl1 Myh3 Myl9 Myo7b Nat1 Nectin3 Nkx3-2 Nr3c2 Pawr Pcdha2 Pcolce Pdcd1 Pdcl2 Pdgfrl
Phldb2 Pi4k2b Plpp1 Plpp7 Ppp1r3g Prg4 Prss23 Rag2 Rpl39l Rpl3l Rtn1 Ryk Scube3 Serpinb2 Serpine1 Serpinf1 Serpinh1 Sp5 Slc25a31 Slc2a4 Slc39a2 Smco1 Snai2 Sparc Spmip9
Stat6 Stmn4 Tagln Tbx15 Tbx18 Tex38 Timp1 Tm4sf1 Tmem35a Tmem45a Tmem98 Trim67 Trim72 Ucn2 Vasn Vgll3 Wdr27 Wdr86 Wfdc5 Ypel4
